# SPCS2

Organism: Homo sapiens
Source: CM4AI KOLF21J CRISPRi Gene Perturbation Atlas, Harmonizome

Up-regulated genes (101):
- TOR1B (torsin family 1 member B)
- SETD1B (SET domain containing 1B, histone lysine methyltransferase)
- WASHC3 (WASH complex subunit 3)
- FRMPD3 (FERM and PDZ domain containing 3)
- EPHA3 (EPH receptor A3)
- RBM22 (RNA binding motif protein 22)
- CREB3L1 (cAMP responsive element binding protein 3 like 1)
- NUAK2 (NUAK family kinase 2)
- CDKL1 (cyclin dependent kinase like 1)
- FAM53C (family with sequence similarity 53 member C)
- HYAL2 (hyaluronidase 2)
- CHAF1B (chromatin assembly factor 1 subunit B)
- NTF3 (neurotrophin 3)
- KHK (ketohexokinase)
- TBL1X (transducin beta like 1 X-linked)
- C9orf78 (chromosome 9 open reading frame 78)
- MRAS (muscle RAS oncogene homolog)
- PRMT9 (protein arginine methyltransferase 9)
- ZFP41 (ZFP41 zinc finger protein)
- ATF4 (activating transcription factor 4)
- SNAPC3 (small nuclear RNA activating complex polypeptide 3)
- SLC9A8 (solute carrier family 9 member A8)
- TUBB4A (tubulin beta 4A class IVa)
- SERGEF (secretion regulating guanine nucleotide exchange factor)
- LRRC3B (leucine rich repeat containing 3B)
- HEATR5B (HEAT repeat containing 5B)
- ADARB1 (adenosine deaminase RNA specific B1)
- NKAPD1 (NKAP domain containing 1)
- SAP30 (Sin3A associated protein 30)
- TRIM26 (tripartite motif containing 26)
- JAK2 (Janus kinase 2)
- FCHSD2 (FCH and double SH3 domains 2)
- WARS2 (tryptophanyl tRNA synthetase 2, mitochondrial)
- TNFSF11 (TNF superfamily member 11)
- GALNT8 (polypeptide N-acetylgalactosaminyltransferase 8)
- TEX10 (testis expressed 10)
- ARHGEF5 (Rho guanine nucleotide exchange factor 5)
- FAM53B (family with sequence similarity 53 member B)
- PIP5K1B (phosphatidylinositol-4-phosphate 5-kinase type 1 beta)
- TEC (tec protein tyrosine kinase)
- ID4 (inhibitor of DNA binding 4)
- EPC2 (enhancer of polycomb 2)
- ZNG1C (Zn regulated GTPase metalloprotein activator 1C)
- BIN1 (bridging integrator 1)
- CFAP263 (cilia and flagella associated protein 263)
- COLGALT1 (collagen beta(1-O)galactosyltransferase 1)
- SEC22B (SEC22 homolog B, vesicle trafficking protein)
- GPD2 (glycerol-3-phosphate dehydrogenase 2)
- H3C12 (H3 clustered histone 12)
- FERRY3 (FERRY endosomal RAB5 effector complex subunit 3)
- TRMT9B (tRNA methyltransferase 9B (putative))
- FLVCR2 (FLVCR choline and putative heme transporter 2)
- MRPL50 (mitochondrial ribosomal protein L50)
- PLEKHH2 (pleckstrin homology, MyTH4 and FERM domain containing H2)
- ANKRD29 (ankyrin repeat domain 29)
- MARCHF5 (membrane associated ring-CH-type finger 5)
- FRMD3 (FERM domain containing 3)
- BUB1B (BUB1 mitotic checkpoint serine/threonine kinase B)
- TOB1 (transducer of ERBB2, 1)
- THAP9 (THAP domain containing 9)
- ITM2A (integral membrane protein 2A)
- DCPH1 (damage control phosphatase 1)
- WDR44 (WD repeat domain 44)
- RNF214 (ring finger protein 214)
- H2BC12 (H2B clustered histone 12)
- UBE2E2 (ubiquitin conjugating enzyme E2 E2)
- ARL2BP (ARF like GTPase 2 binding protein)
- FASTKD2 (FASTK mitochondrial RNA regulator 2)
- DNAAF11 (dynein axonemal assembly factor 11)
- CARS2 (cysteinyl-tRNA synthetase 2, mitochondrial)
- RBMXL1 (RBMX like 1)
- H2AC12 (H2A clustered histone 12)
- PRIMA1 (proline rich membrane anchor 1)
- GORAB (golgin, RAB6 interacting)
- SLC66A3 (solute carrier family 66 member 3)
- SNX3 (sorting nexin 3)
- GCNT2 (glucosaminyl (N-acetyl) transferase 2 (I blood group))
- GSE1 (Gse1 coiled-coil protein)
- VWA8 (von Willebrand factor A domain containing 8)
- TRHR (thyrotropin releasing hormone receptor)
- UBR1 (ubiquitin protein ligase E3 component n-recognin 1)
- BRCC3 (BRCA1/BRCA2-containing complex subunit 3)
- THAP4 (THAP domain containing 4)
- HSF5 (heat shock transcription factor 5)
- ZFPM1 (zinc finger protein, FOG family member 1)
- CCBE1 (collagen and calcium binding EGF domains 1)
- BMAL1 (basic helix-loop-helix ARNT like 1)
- MPP2 (MAGUK p55 scaffold protein 2)
- KLHL42 (kelch like family member 42)
- RNF24 (ring finger protein 24)
- MRPL54 (mitochondrial ribosomal protein L54)
- GLMP (glycosylated lysosomal membrane protein)
- USP2 (ubiquitin specific peptidase 2)
- ABHD13 (abhydrolase domain containing 13)
- SMPDL3B (sphingomyelin phosphodiesterase acid like 3B)
- EIF5AL1 (eukaryotic translation initiation factor 5A like 1)
- FBN1 (fibrillin 1)
- DYRK3 (dual specificity tyrosine phosphorylation regulated kinase 3)
- TRPT1 (tRNA phosphotransferase 1)
- PAIP1 (poly(A) binding protein interacting protein 1)
- RANBP6 (RAN binding protein 6)
